Gene set: GSE93309_5_v_0_prmt1_mouse
Species: Mus musculus (genes given as human orthologs)
Database: Harmonizome dataset RummaGEO Gene Perturbation Signatures
Description: heavy control strain mix background osteosarcoma age post natal day 299 wild type cells vs light prmt1 ko strain mix background osteosarcoma age post natal day 299 / cells (RummaGEO, )
Study: GSE93309
Link: https://rummageo.com/term-search?q=GSE93309
Set type: gene perturbation
Association: gene-gene perturbation associations by differential expression of genes across RNA-seq samples from NCBI GEO
Measurement: gene expression by RNA-seq

Increased expression (524):
AAMDC, ABCC5, ACVRL1, ADAMTSL4, ADIPOR2, AEBP1, AGRP, AGT, AGTRAP, AKTIP, ALDH2, ALKBH6, ANAPC11, ANAPC13, ANGPT2, ANTKMT, AOPEP, AP2S1, ARPP19, ASIC1, ASPRV1, ATF3, ATF4, ATF5, ATG12,
ATOSB, ATP13A2, ATP5F1E, ATP5IF1, ATP5ME, ATP5MF, ATP5MG, ATP5MJ, ATP6V0E1, ATP6V1F, ATP6V1G1, AUH, AVPI1, B4GALT7, BAD, BAK1, BBC3, BBIP1, BCAN, BCL2L1, BCL2L11, BCL3, BDKRB2, BET1, BICDL1,
BLOC1S3, BLOC1S6, BMF, BRI3, BST2, C10orf143, C14orf119, C18orf32, C1orf174, C1orf52, C22orf39, C8orf33, CA6, CA7, CADM4, CAMTA1, CARHSP1, CBX7, CCDC159, CCDC166, CCDC24, CCL2, CD6, CDA, CDC26,
CDK19, CDK2AP2, CDKN1A, CEBPZOS, CFB, CHCHD1, CHIC2, CHRNB1, CHST1, CHST2, CHURC1, CKS2, CLN5, CLN8, CMC1, CMTM3, CMTM6, CNFN, COA3, COL4A1, COMMD6, COPRS, COPZ2, COTL1, COX14,
COX20, COX6A1, COX6A2, COX6C, COX7A2, COX7B, COX7C, COXFA4, CRB2, CREBL2, CREG1, CRELD1, CRIP2, CRIPT, CSTB, CTDSP2, CYB5A, CYSTM1, DAD1, DBI, DBN1, DDIT3, DENND2A, DIPK1B, DLX4,
DMPK, DNAJC15, DNAJC30, DNMT3L, DPM2, DPM3, DUSP18, DYNLL2, DYNLRB1, EBPL, ECM1, EEIG1, EGFL7, EIF4EBP1, ELFN1, ELOB, ELOC, EMP3, ENHO, ERFE, ERICH2, ETFRF1, EXTL3, FAM162A, FAM174C,
FAM219B, FAM32A, FAT2, FBLN2, FBRSL1, FBXO8, FGFR1, FLT3LG, FLT4, FRAT2, GABARAP, GABARAPL1, GABARAPL2, GATC, GCHFR, GFRA4, GGACT, GLIPR2, GM2A, GNG12, GNG7, GON7, GPR137B, GPX4, GRAMD2B,
GRK5, GSAP, GUCA1A, H1-2, H2AC25, H2AZ2, H3-3B, H3C13, HCFC1R1, HDAC11, HECA, HELZ2, HES6, HIGD1A, HIGD2A, HIKESHI, HOXB9, HRH2, HYPK, IDNK, IFT20, IL11RA, IL17RC, IL34, INSIG2,
INSL6, INSYN1, INTU, IPMK, IQCN, IQGAP1, ISCA2, ITGA3, ITGB5, JADE2, JDP2, JKAMP, JOSD2, JSRP1, JTB, KCNN1, KCTD6, KGD4, KIF17, KLF4, KRT14, KRT17, KRTCAP2, LAMA5, LAMTOR2,
LAMTOR4, LAMTOR5, LEPROTL1, LHFPL4, LIMD2, LIN52, LITAF, LLPH, LPAR2, LRFN4, LRRC51, LRRC75A, LSM7, LST1, LYNX1, LYRM2, MAF1, MAP1LC3A, MAP1LC3B, MCRIP1, MEA1, MED21, MED28, MEIG1, METTL27,
MFF, MFSD12, MGAT3, MGAT4A, MICOS10, MIEN1, MIMS2, MKRN1, MMP17, MOCS2, MORN2, MORN3, MPC1, MRGPRE, MRPL33, MRPL36, MRPL42, MRPL51, MRPS12, MSL1, MSRB1, MTNR1B, MTURN, MXD4, MXRA7,
MYL6B, NATD1, NBDY, NBL1, NCBP2AS2, NDUFA1, NDUFA13, NDUFA2, NDUFA6, NDUFA7, NDUFB1, NDUFB7, NDUFC1, NDUFS5, NDUFS6, NDUFV3, NEK10, NLRC5, NME3, NMRK1, NNAT, NPC1, NPC2, NPDC1, NPTX1,
NR1H2, NRXN2, NUDT18, NUPR1, NYAP1, OAF, OAZ2, OMP, ORM1, ORMDL1, ORMDL2, OSGIN1, OST4, PACS2, PACSIN1, PARP10, PARP9, PCGF5, PDE6D, PEA15, PET100, PEX39, PFDN1, PFDN2, PGPEP1,
PGRMC2, PHF1, PHPT1, PIGP, PKIG, PLA2G2E, PLEKHG6, PLIN4, PNKD, POLD4, POLR2K, POLR2L, POLR3GL, POLR3K, PON2, POU6F1, PPARD, PPP1R15A, PPP2R5A, PRAF2, PRR13, PRRG2, PRRT4, PSD, PSENEN,
PTGS1, PTTG1IP, PYURF, RAB12, RAB22A, RAB4A, RAB5IF, RABIF, RALGDS, RBIS, RBX1, RCE1, REEP3, REEP5, RELL2, RET, RETREG2, RFK, RGMB, RHEBL1, RHOQ, RHOU, RNF213, ROM1, ROMO1,
RPL38, RPL39, RPS28, RUFY4, RUNDC3A, S100A1, S100A10, S100A16, S100A4, S100A6, SAP18, SARDH, SAV1, SBNO2, SCN1B, SELENOF, SELENOM, SELENOP, SEM1, SEMA6C, SERF2, SFT2D2, SGSM1, SH2B1, SH3BGRL3,
SHB, SIM2, SIPA1L2, SLA2, SLC25A35, SLC25A45, SLC26A1, SLC27A1, SLC30A4, SLC31A2, SLC35A1, SLC38A7, SLC40A1, SLC50A1, SLC68A1, SLIRP, SLPI, SMIM11, SMIM14, SMIM19, SMIM30, SMIM8, SNAPC5, SNAPIN, SNRNP25,
SNRNP27, SPCS1, SPEG, SPNS3, SPRYD7, SPTSSA, SRP14, ST3GAL2, STARD3, STK11, STMP1, STUB1, STX4, SUMO1, SUMO2, SUPT4H1, SUSD6, SWI5, SYNGR1, TBCA, TBPL1, TDRP, THEM6, THRA, TIMM10B,
TIMP2, TLE5, TM2D2, TMBIM4, TMEM126A, TMEM128, TMEM154, TMEM160, TMEM167A, TMEM179B, TMEM218, TMEM230, TMEM254, TMEM256, TMEM258, TMEM276, TMEM60, TMEM72, TMUB1, TNFRSF1A, TOMM40L, TOMM7, TOR2A, TOR4A, TPCN1,
TPD52, TPD52L1, TRAPPC6A, TRIM29, TRIM8, TSC22D4, TSPAN31, TSPEAR, TVP23B, TXNDC17, UBE2D1, UBE2D2, UBE2W, UBL3, UBL5, UBTD1, UBXN11, UCN, UFC1, UNC119, UNC13D, UQCC2, UQCC3, UQCR10, UQCR11,
UQCRQ, URM1, USB1, USF1, USP50, VAMP2, VAMP8, VEGFB, VMA21, VRK3, WBP1L, WNT7A, WNT9A, XDH, XKR6, YAE1, YPEL1, YPEL5, ZFAND2B, ZFHX3, ZNF511, ZNRF1, ZNRF2, ZP3

Decreased expression (756):
AAAS, AARSD1, AATF, ACAA2, ACAD8, ACAD9, ACAP3, ACOT7, ACSF3, ACTA2, ACTB, ACTG1, ACTG2, ACTL6A, ACTR1A, ACTR3, ACY1, ADA, ADAT1, ADK, ADPGK, ADRM1, ADSL, AFG3L2, AHCY,
AHSA1, AIMP1, AIMP2, AKR1B1, ALAD, ALCAM, ALDH16A1, ALG3, ALYREF, AMACR, ANAPC7, ANGPTL2, ANKRD46, ANO10, ANP32E, AP1M1, AP2A1, AP2M1, APEX2, APMAP, ARFGAP2, ARHGAP1, ARHGEF1, ARMC6, ARSB,
ASB6, ASH2L, ASRGL1, ATP5F1A, ATP5F1B, AURKA, AURKB, AVPR1A, BAG5, BCAT1, BLVRA, BOP1, BPNT1, BRD9, BTRC, BUD13, BUD23, BYSL, BZW2, C10orf88, C1QBP, C1QTNF3, C21orf91, CALR, CAMKMT,
CATSPER3, CAVIN1, CAVIN2, CAVIN4, CBR4, CCDC102A, CCDC134, CCDC51, CCDC86, CCNA2, CCNB1, CCNB2, CCNE1, CCT2, CCT3, CCT5, CCT6A, CCT7, CDC20, CDC23, CDC37, CDC45, CDCA5, CDCA7, CDCA8,
CDH3, CDK1, CDK10, CDK2, CDK5RAP3, CELF1, CENPT, CENPU, CEP131, CEP55, CEP78, CFL2, CHAF1B, CHPF, CHTF18, CIAPIN1, CITED2, CLK3, CMPK1, CNN1, CNOT3, COASY, COG2, COG6, COLGALT1,
COPS3, CORO1C, COX18, CPE, CSNK2A2, CSTF1, CSTF2, CTHRC1, CTPS1, CTTN, CWC25, DAP3, DAPP1, DARS2, DAZAP1, DBNL, DBR1, DCAF15, DCAF7, DCK, DCPH1, DCTN2, DDX19B, DDX27, DDX39A,
DDX47, DDX49, DDX51, DDX54, DDX56, DEPDC1B, DHFR, DHODH, DIMT1, DLAT, DLST, DMAP1, DNAAF5, DNAJB11, DNAJB14, DNAJC11, DNAJC17, DPH1, DPH5, DPP9, DRC4, DRG2, DSCC1, DSTN, DUS2,
DXO, DYM, EARS2, EBNA1BP2, ECHDC3, EEF1A1, EEF1B2, EEF1D, EEF1G, EEF2K, EEFSEC, EIF2B1, EIF2B3, EIF2B4, EIF2B5, EIF2D, EIF2S1, EIF2S3, EIF3B, EIF3D, EIF3F, EIF3G, EIF3H, EIF3I, EIF3L,
EIF4A1, EIF4A3, EIF4H, EIF6, ELAVL1, ELP3, ENTPD6, ERCC3, ESS2, EXO1, EXOC7, EXOSC8, FAAP100, FABP5, FAM185A, FANCL, FARSA, FARSB, FBL, FBXL6, FBXW8, FEN1, FH, FHL1, FIG4,
FKBP10, FKBP4, FKBP5, FKBP9, FNTB, FOSL2, FSCN1, FST, FTO, FUS, FXR2, FZR1, G6PC3, GABPB1, GALM, GALNS, GALNT11, GALNT17, GART, GEMIN2, GEMIN8, GFUS, GGA1, GLB1, GLOD4,
GLUL, GLYR1, GMPR2, GNE, GPKOW, GPR176, GPR39, GPS1, GPS2, GRIK2, GRWD1, GTF2B, GTF2E1, GTF2F2, GTF2H4, GTF2I, GTF3C5, GTPBP1, HARS1, HARS2, HAUS4, HAUS5, HAUS7, HDAC10, HEATR3,
HEXIM1, HGH1, HLCS, HM13, HMG20A, HMGB1, HMGB2, HMGB3, HNRNPAB, HNRNPC, HNRNPDL, HNRNPF, HNRNPL, HROB, HSPA14, HSPA8, HSPB8, HSPBAP1, IDH3A, IDH3G, IGFBP7, ILF2, ILK, IMPA1, IMPDH1,
IMPDH2, ING5, INTS11, INTS3, INTS5, IRX5, IST1, ISYNA1, ITFG2, JMJD6, KARS1, KAT2A, KBTBD4, KCTD10, KEAP1, KIF22, KLC1, KLC2, KLHDC4, KLHL27, KPNA2, KPTN, KYAT1, L3HYPDH, LAP3,
LARP1B, LDHA, LMF1, LMNB1, LMNB2, LNX2, LOXL1, LRRC45, LRRC47, LRRC59, LRWD1, LSM11, LZTR1, MAB21L1, MAD2L1, MAOA, MAP2K1, MAP7D1, MAPK1, MARS2, MCAT, MCM5, MCPH1, MCTS1, MDH2,
ME2, MECR, MED14, MED17, MED27, MELK, MEMO1, METAP1, METTL13, METTL8, MEX3A, MGMT, MICU1, MIPEP, MLYCD, MMACHC, MNAT1, MND1, MOGS, MORF4L2, MPI, MPP1, MRI1, MRM3, MRPL15,
MRPL19, MRPL44, MRPS27, MRPS31, MRPS5, MRPS9, MRTO4, MTG1, MTMR9, MYG1, NAA10, NAP1L4, NARS2, NCBP1, NCLN, NCOA5, NDRG3, NDUFA10, NDUFV1, NEK2, NELFCD, NEURL2, NFYC, NGDN, NIBAN2,
NIF3L1, NLE1, NMRAL1, NMT1, NOAZFP, NOB1, NOC2L, NOC4L, NOCT, NOL9, NONO, NOP53, NOP9, NOSIP, NOTUM, NPLOC4, NPRL3, NSA2, NSFL1C, NSUN2, NSUN5, NTMT1, NTSR2, NUDCD3, NUDT5,
NUP35, NUP37, NUP42, NUP43, NUP50, NUP62, NUP85, NUP93, OBSL1, OPN3, ORC5, ORC6, OXA1L, PA2G4, PARN, PARP1, PARVA, PBK, PCBP1, PCDHGC3, PDE12, PDHX, PDLIM7, PDSS1, PDSS2,
PELO, PEPD, PERP, PES1, PEX6, PFKFB3, PGM1, PHB1, PIMREG, PKMYT1, PLCB3, PLEKHG2, PLK1, PLPBP, PMM2, PMPCA, POC5, POFUT1, POLD2, POLE2, POLR1C, POLR1E, POLR1G, POP4, PPA1,
PPAN, PPAT, PPIC, PPID, PPM1F, PPM1G, PPME1, PPP2R1A, PPP2R5D, PPP5C, PRCP, PREP, PRIM1, PRIM2, PRKACA, PRMT3, PRMT7, PRPF19, PRPF31, PRPF38A, PRPF4, PRPS1, PRR5L, PRRC2A, PRSS23,
PSMA4, PSMC1, PSMC2, PSMC3, PSMC4, PSMC5, PSMD11, PSMD13, PSMD2, PSMD3, PSMD4, PSMD5, PSMD6, PSMD7, PSMF1, PSMG1, PTBP1, PUS1, PWP1, PXK, PYCR2, PYCR3, QSOX1, QTGAL, QTRT1,
RABEPK, RACGAP1, RACK1, RAD51, RAD51AP1, RADIL, RAE1, RANBP3, RAVER1, RBM10, RBM22, RBM3, RBM4, RBM42, RBMS3, RCC1, RCC2, RCOR2, REXO4, RFC3, RFC4, RFTN1, RFTN2, RHOT2, RIOX1,
RIOX2, RIPK2, RNF25, RNF8, RPA1, RPL10, RPL19, RPL3, RPL4, RPL6, RPL7, RPL7A, RPL8, RPL9, RPN1, RPP40, RPRD1B, RPS3, RPS4X, RPS6, RPS6KA1, RPS6KC1, RRN3, RRP1, RRS1,
RSU1, RTCB, RUVBL1, RUVBL2, S1PR1, SAAL1, SACK1D, SAMM50, SAP30, SAP30BP, SAPCD2, SARS2, SART1, SCFD2, SDE2, SEC13, SEC24C, SEC61A1, SEPHS1, SEPTIN5, SERBP1, SF3A2, SF3A3, SF3B4, SGK1,
SGSM3, SH3BP4, SH3PXD2B, SHMT1, SHQ1, SIN3B, SINHCAF, SKP2, SLBP, SLC25A12, SLC25A17, SLC25A5, SLC4A2, SLC4A8, SMARCB1, SMG9, SMS, SNAPC3, SNIP1, SNRPA, SNRPA1, SNRPB, SNRPB2, SNTA1, SNUPN,
SNX7, SP8, SPC24, SPTLC1, SRP68, SRPK1, SRPX2, SRSF1, SRSF2, SRSF3, SRSF4, SRSF6, SRSF7, STIP1, STK39, STRIP1, SUCLG2, SUFU, SUPV3L1, SURF6, TACC3, TACO1, TADA1, TADA2A, TAF6L,
TAGLN, TAGLN2, TBC1D2B, TBCCD1, TBL3, TCF25, TDG, TDP1, TES, TFAP4, TGFB3, TGFBRAP1, THNSL2, THOC6, THOP1, THUMPD2, TIAL1, TIGAR, TIMM44, TK1, TMA16, TMEM109, TOE1, TOM1, TOX4,
TPM1, TPM2, TPM3, TPM4, TRA2A, TRAIP, TRAPPC9, TRIM28, TRIM47, TRIP10, TRIP13, TRMO, TRMT10A, TRMT2A, TRMT61A, TRUB1, TSEN2, TSLIG3B, TTC4, TTLL12, TUBA1B, TUBA1C, TUBB, TUBB4B, TUBB6,
TUBG1, TUBGCP2, TUFM, TXLNA, TXNDC9, TXNRD2, TXNRD3, TYMS, TYSND1, U2AF2, UBA2, UBQLN4, UBR7, UBTF, UCKL1, UFD1, UMPS, UQCRC1, UQCRC2, USP10, UTP15, UTP18, UTP3, UTP4, VAC14,
VARS1, VDAC1, VPS26B, VPS52, VRK1, VRK2, WARS1, WDR1, WDR12, WDR18, WDR24, WDR46, WDR5, WDR74, WDR77, WNT5B, WRAP53, WRNIP1, XRCC1, YARS1, YARS2, YBX1, YBX3, YIPF1, YWHAG,
ZC3HC1, ZCCHC9, ZNF474, ZNF622, ZNF827, ZWINT
